# BRD-K42126155

Organism: Homo sapiens
Source: Harmonizome dataset LINCS L1000 CMAP Chemical Perturbation Consensus Signatures
Set type: small molecule perturbation
Association: gene-small molecule associations by differential expression of gene following small molecule perturbation
Measurement: gene expression by L1000 assay

Increased expression (216):
FLNB, YBX1, PDCD6IP, BLTP2, IBSP, PPP1R13L, SDHB, RPS8, ATP1A1, STT3A, YBX3, NDUFV2, GFUS, CTNNA1, LRP5, TMEM248, POTEKP, STEAP3, ADRB3, RIDA, ART1, BID, RUSC2, HMGN1, PLEC,
SF3B1, CASR, URI1, CCT8, ALDH18A1, YWHAZ, MARK2, CFAP298, SMARCC1, ARHGEF17, DHRS9, POSTN, RAB3D, EIF4H, CUL1, EPS8L2, SERPINE1, PRMT5, NUDT3, AK2, SMU1, SMARCA5, TBC1D1, TCP1, STK24,
HNRNPC, RPN2, CNBP, PBX2P1, IVNS1ABP, NUCLEOLIN, GPX7, ASPH, COPS8, CPNE7, SON, RAC2, UBR5, KCNN4, RETSAT, ACTA2, NFYA, HNRNPF, THRAP3, EIF2S2, AGPAT3, CBL, TSPO, B4GALT1, ZC3H13,
PAICS, TAF12, B4GAT1, TMEM43, COL11A2, MYO1B, RPL14, BLMH, SRF, GRK2, ITGA10, PRKDC, MDH2, TSPAN32, RPS20, CDK5R1, ARPC5, FBXO41, AP3B1, PCBP1, SPP1, FHL3, CSTB, MATR3, SEC14L2,
XRCC5, TRAK1, MST1R, PSMA1, SIPA1L3, JPT2, GSTM1, RPS6KA4, ZBTB7B, CORO1C, ARCN1, SET, PLPPR2, MBD2, E2F5, PTP4A1, KDM2A, B3GNT3, DSTN, PITX1, RND2, JAK1, STAT2, TEAD3, MDFI,
ACTR2, MUC5AC, CCND3, NKX2-5, CALU, RBM39, CPD, MEN1, SEC23IP, BTF3, ESRP1, KDELR1, HSP90AA1, IPO7, TMED10, RELA, CAPRIN1, UNC5B, SLC29A2, NCAPD2, PRDX1, STX10, FDX1, FBXL2, HLCS,
HSPA4, BZW1, INHBA, WASF2, OSTF1, GPR12, ELK1, HUWE1, FAU, RBBP4, EMP1, PDHB, EIF5A, TGFB1, ARPC1A, TNC, ACSM5, SRSF1, SSBP3, CNN2, ABCF2, EIF3I, PAX9, DNAJA2, PPP1CA,
FSTL3, PER1, LRRC59, STAT3, GLUD2, HNRNPL, AKAP13, AHCY, MAP2K1, FAT4, REEP5, SMC4, CAMK2A, CBX6, DENND6B, ID3, RYK, RGS10, TRIP12, SRSF10, MACROH2A2, IFNA17, CANX, UBE2V2, ESD,
ELF1, ABTB2, NCBP1, SLC3A2, C11orf58, NXF2, VPS13D, YWHAB, SEPTIN11, LIMK1, MAPKAP1, PDE4DIP, BPNT2, INPPL1, SPCS1, RPL21

Decreased expression (191):
PYROXD1 YARS2 ANGEL2 CSTF2T TXK LYRM1 MPHOSPH9 STEEP1 MAN2A2 NDE1 TTC23 FBXL15 RNPS1 COX16 FAM204A SMUG1 UPK3A ZNF140 BMP2K GALC RHOQ BAG5 TTBK2 KRAS GINS3
VSIG10 PLEKHA5 GOLGA1 NDUFB2-AS1 IL15 PSG1 DNAJB14 C2CD5 PTGER4 ZNF770 KRABD4 ENTPD4 KLK3 MYG1 TSNAX DNAJC28 ING3 PDGFRL ADGRV1 COQ7 SLC48A1 WRNIP1 PEX14 AREL1 OSR2
LRCH3 STAG2 GP5 PRPS2 SNRNP35 EPB41L3 JADE3 ECI1 DCUN1D1 RABEP2 GPR157 CCDC25 SRGAP3 CSTF1 TOP3A CNOT2 CXCL6 LHPP PITX2 BCAT2 CAMKK2 FBXO21 RECQL TIMM17B TNFSF13B
SPSB3 THAP10 RLN2 CDADC1 ADAMTS5 CDK19 CRLF2 ZFAND6 TRMT1L PART1 WDR45 SMC5 PCCB TASP1 AKR7A2 IQCH KDM4D CHEK2 ARHGAP21 C10orf88 C2orf42 BABAM1 SPON2 SLC4A8 SNW1
STRADA RTN1 CERS4 LSM7 TNIP2 PARP12 RNF187 GALNT6 R3HCC1L SHCBP1L NUP42 LAMC3 LPAR1 ELF4 ANKRD7 FBXW4P1 BRAP PLA2G1B QPRT RBPMS QPCT TRAPPC3 SMPDL3A LIMS3 GYG1
DET1 ADAM3A TMCC1 SMIM7 KCNK12 CEP70 CD247 PIN1 BTN1A1 PDZRN4 PRR5 SHLD2 GMPR SCN11A FERRY3 TM9SF3 GNPTAB PAPOLG VPS33B DENND5B SPATA6 ATG101 DDIT3 GULP1 TULP3
GZMA HELLS ZBTB24 ARG2 FAM174B KIF16B PIAS4 HSPBAP1 AKAP10 BCAP31 LYPD1 SLC44A1 MIA3 POLR3B TMEM41B G6PC2 HOXD1 PDCL AAGAB MID1 SOS2 TRIM52 RNF125 F10 MARK1
PI4KB DGCR8 ZSCAN5A ZNF362 ATG14 H2BC15 CLPS ATP5ME GAK ZNF839 TMEM187 MCTP1 KCNMB4 HCRTR2 ZMYM2 NIBAN1
